# MCF7 REGORAFENIB 100NM 24H

Organism: Homo sapiens
Source: Enrichr library Sciplex Drug Perturbation Signatures 2025
Set type: genes differentially expressed after treatment with a drug or compound
Resource: https://jaspar.elixir.no/

Up-regulated or higher (499):
EIF2AK2, ANKRD11, BICD1, RPL19, YAP1, MYO1E, GSE1, NUCKS1, CLDN4, KRTAP11-1, ADCY8, PTPRE, ACBD6, COA1, AGPAT3, SHISA5, ACADVL, SMC3, GTF2F2, THADA, EIF5B, NSD1, ITGB6, POGZ, ZNF217,
NEBL, NFATC2, GLYR1, PRELID2, PBX1, TBC1D5, BPTF, ATP5MC2, RAB2A, DOCK4, LONP2, TRIM4, CNOT10, FNDC3B, RO60, KCND3, GNA14, ZSWIM6, CTNNA1, GEMIN5, UBA1, CYRIB, THSD4, CCDC125, EXT1,
ARHGAP12, TKT, RPS6, STK24, HEATR6, PSMD2, PHACTR4, UBN1, LRCH3, EPCAM, MLLT10, GTF3C4, ABLIM1, SIPA1L2, PUM1, THRB, RPS21, TRIM44, URI1, RERE, HNRNPC, IGFBP5, PDIA4, KRT18, CENPB,
SMAD3, USP9X, RDX, PREX1, TUG1, CHCHD2, ZFP36L1, RC3H1, KATNIP, IER5L, LARP1, PA2G4, HSP90B1, TOB1, NDUFAB1, GOLGB1, ARFGEF3, IGSF1, VPS29, IFI6, SLC39A6, CAMSAP1, MYO9A, UBL4A, PRKCA,
POU2F1, PACSIN2, STC1, MAP4K3, RPL18A, SOX4, MTHFD1L, DPH6, AHI1, MGLL, EIF2S3, IQSEC1, MAP3K20, CDV3, PTPRK, TNFRSF21, HSP90AA1, TAX1BP1, TMSB10, MARK3, JADE2, NRP1, WNK1, CHD7, MRPL13,
DOCK1, TRAP1, DDHD1, SLC25A5, OTUD7B, TMOD3, ARFGEF2, TGOLN2, RSL1D1, FUT8, NIPBL, OSBPL2, SYNE2, NSMCE2, MSI2, IQGAP1, MDN1, RPLP0, AHCYL1, ITGA2, SP3, MDM4, SEPTIN9, EIF3H, RASEF,
TACSTD2, SYTL2, DCTPP1, MAP2K5, SCAP, JAK1, PCSK6, NTN1, SUMF1, RAB31, CCT3, TBC1D22A, SLC10A7, UBL3, SLC2A1, SYT12, CADM1, TMBIM6, RPS20, ZDHHC14, NUDCD1, AKAP13, TASOR, CCNL2, PEBP1,
SPRED2, CRKL, SLC16A6, N4BP3, GAPDH, HSPB1, THRAP3, PPT1, SMAP1, MBOAT7, SFPQ, DSPP, ATP9A, SCCPDH, FXN, ENO1, ANO6, SDC4, CHD6, HSPH1, AQR, RPL5, PATJ, CCDC148, SRSF11,
RASAL2, LRMDA, AREG, ATXN7L3B, EIF4G3, NOTCH2, SGCG, TIAM1, TSC22D2, KMT2A, DDX6, ZNFX1, VGLL4, TNRC6A, USP8, BCAS1, ACTG1, SPTLC2, NRF1, EP400, EIF4G1, ATRN, ENOX2, EPB41L2, SERF2,
NLK, DNAAF5, KDM1A, NEMF, TAOK3, HNRNPU, PLEKHA5, SLC39A11, PDE8A, TBC1D9B, PRSS23, TFF1, CCDC149, RGS6, FUS, RXRA, SHC4, PRRC1, MARVELD2, CAMSAP2, SIDT1, ACAP2, RPS8, MGAT4A, DDB2,
RUBCN, FCHSD2, OGA, MYH14, HEXA, PABPC1, THBS1, NF1, PDIA6, PARD3, KDM5A, PGCKA1, EMC3, RPL15, DCAF7, CALM2, IMMP2L, TRIM66, AHNAK, FGF13, EML4, CDC73, IRF2BPL, MAP4, SULF2,
MAP3K1, IER3, ABAT, MAP3K13, FGD4, KRT19, ATXN1, KTN1, TTC28, BCL11B, RPS6KA3, MYL12A, PHGDH, TPT1, BRD2, TXNIP, SLC25A13, SDK1, OSBPL10, SLX4IP, PHACTR2, DNAH14, ST3GAL1, POLR1B, EMP2,
ABHD11, CCND1, HSP90AB1, DNPEP, BCL7C, SUCO, NKAIN1, OLA1, HEATR1, NPM1, ZC3H6, USP34, COX6C, PARD6B, PRDX5, STK40, FARS2, SRRM2, CXXC5, HELZ2, RABGAP1L, ITGB4, SLC7A1, KCTD3, ARF1,
RPL3, MED13L, UBE2D2, CCSER1, HUWE1, ARL15, PFN1, UBE3A, YME1L1, INPP4B, LRPPRC, CENPF, SEMA3C, CDC42BPB, MGAT5, PPFIA1, SNX14, MBNL1, ANK3, IPO7, CDK13, ACTR3, SSRP1, ZBTB7A, NEO1,
EHMT1, LONRF2, TRIM25, TRIP11, SLCO3A1, SIN3A, DAAM1, MED13, RPS7, PHIP, MTSS1, NEK8, DECR1, ZBTB37, SERBP1, EEF1D, EEF2, PTPRN2, DGKH, FOXN3, CCSER2, ABCA12, CNOT2, BTAF1, NAA50,
HSPA5, TM9SF3, USP48, MUC5B, LCOR, SAMD1, ELP2, RPL13A, KIF5B, NEDD4L, CAPNS1, RPL18, TMEM131, ATMIN, PIK3C2A, BLTP2, MLPH, ENPEP, DTNA, KAT6B, ZMYM4, BAIAP2L1, HP1BP3, RPSA, CAPN8,
HNRNPF, KIF15, INO80, CBX5, DHX9, REEP5, RCC1, CSDE1, TRAF3, PACS1, RPS4X, COL4A5, S100A10, SETD2, SCAPER, DENND1A, COMMD10, KMT5B, LYPLA1, TANC2, CCDC88C, MAPK14, EIF3I, SHTN1, AFF1,
RANBP17, FAU, ABCC3, GBE1, EEIG2, SCD, TP53, BBX, ARPP19, FBXW11, PRKDC, UBE2I, MEIS2, RRBP1, KLHL27, RPL32, CD47, JARID2, SGMS1, PTMA, XKR6, ECPAS, TSEN34, TANK, SLC9A7,
HDGF, SLC9A8, GALNT10, BMP7, RPS14, CASK, SKP1, CRABP2, THOC2, SLC19A1, VMP1, USP3, EIF4B, SCFD1, PRRC2C, TLK2, SSH2, RPS2, STAU1, UTRN, ORAI2, FOXP1, RSL24D1, RBM15, TRAPPC9,
RPS3, MRPS34, IGF1R, ILKAP, SMYD3, ATXN7, NDUFS1, CEP350, GALNT15, RAD9A, PLK2, PCBD2, DEK, SMARCC1, CAMK1D, BCL2L1, EFL1, TTC3, MESD, SPIDR, DNAJC3, HACD2, AP1B1, MTREX

Down-regulated or lower (499):
CXCL12, ACACA, LRIG2, BRIP1, CDC50A, ESR1, CPA6, CTSD, ASCC3, NOTCH3, TXNRD1, SLC9A2, COPE, XIAP, MYADM, APRT, DPM1, APBB2, PDXK, GPATCH2, TENM3, HMGN1, TXN2, ODF2, SEMA4B,
MEF2D, NSD2, FBP1, ANKRD17, PAWR, RNF130, UBE2B, SFTPA2, DNAJA1, TNPO2, RNF115, NR3C1, GPHRA, TMTC2, AMZ1, SEC31A, ATP11A, ELOF1, PRKRIP1, SPIRE1, SCAMP2, PIP4K2A, TRPM7, RAI1, MVD,
FLNB, IDI1, RHPN2, EIF3G, ADI1, ARHGAP24, LATS1, DKK1, UQCR11, PHTF1, UBR3, ELOVL2, RNF138, JMJD1C, RACK1, NUP210L, ERBB4, ATP2B4, IL10RB, WAC, PPP3CC, CAMK2D, MYOF, DNA2, RTF1,
SIPA1L1, PRKD2, RPLP2, PPP2R2D, PPIP5K2, STARD10, UBE2E1, USP32, RNF11, DTNB, GLUL, VPS8, NDUFB2, ERO1A, DDX17, PRCC, TADA3, MPG, ATRAID, GATD1, CFDP1, GATAD2B, ELOVL6, RALGPS2, UBP1,
SMIM14, BCAS4, PNKD, RAB6A, GFOD1, PPP2CB, PPP2R3C, ACVR1, SRP72, ZFR, NAV1, VDAC2, CSTPP1, DENR, CTNND2, ARMH3, FBXO16, TACC1, LDLR, RNF13, HDAC2, RAPH1, CPSF6, AK1, ASH1L,
KDELR2, IBTK, MCM7, SLC1A5, PKP4, KYNU, SOS1, PRKCH, SYNJ2, CYP1B1, PPP1CA, FKBP4, MBD5, PDS5B, ZNF318, TMBIM4, EPB41L5, GLCE, FAM234A, SPPL2A, MYO16, TOGARAM1, CERS2, TRIM37, P4HA1,
UNK, ZBTB35, TM7SF2, LGALS3BP, PHF21A, CHD8, RAD51C, KRT8, ST8SIA4, IRF3, BAZ1B, RBPMS, HERC6, ITPR2, JUP, FTH1, ATXN2, MTDH, RBL2, ATP1B1, LURAP1L, NPNT, MPP7, TEX14, PTGES2,
BAZ1A, GDNF, EXOC4, SOS2, PIAS1, LRP10, STARD13, PKM, SREBF2, OSBPL11, TMED10, RPL30, GNAS, HAGH, RHEB, TAF3, SPAST, WASL, TMEM223, RPL38, NR2F2, SMARCA4, PRKG1, ESRP1, MBTPS1,
CD81, GDE1, PDSS2, PGAP6, TPD52, ZNF207, RPL27A, LEPROT, MAF1, ATP2B1, CUL1, JMY, AVL9, RAP1B, MALRD1, LYN, UBC, CELF1, SEPTIN7, GAA, DYNC2I2, SRGAP1, TMEM164, FDPS, STRBP,
VASP, MAX, ZC3H14, CMTM6, HMCN1, P4HB, MAPK6, APPBP2, NRDC, RASSF8, CAPN1, ARMC9, SCUBE2, TPM4, NUMB, CA12, DMPK, PPIB, ANKRD50, DCDC2, ALCAM, P2RX4, MIA3, RNF111, PRICKLE2,
SLC25A25, MICU2, EIF5AL1, RASA2, SCLT1, USP24, RPS5, NFAT5, SYDE2, ILRUN, PPP2R2A, ETNK1, WASHC5, SLC25A32, SLC71A2, SND1, PTPRF, ARFGEF1, PDE4DIP, HDGFL3, CARHSP1, TIMELESS, GFRA1, LTBP1, TRPS1,
UBTD2, RUVBL2, KHDC4, RNF216, CALCR, CBL, EMSY, DLG5, ATOSA, ATRNL1, GMPS, XRCC2, RPTOR, MTMR3, SYTL4, PCBP2, SLC6A4, LRP1B, MAST2, NPAS3, SACK1B, ZHX3, NOSIP, EPHA4, GLG1,
SYNGAP1, MAPK9, XXYLT1, CYB5B, TBC1D9, EXOC7, DAPK3, LYPD6B, TNRC18, BRK1, QPCTL, ERC1, RUFY1, GPATCH8, TMC4, PLEKHA6, PPP1R10, TENT4B, ACTN1, MAP2K1, HECTD4, SKA2, NCKAP5, SLC24A3, PRKCSH,
BCAS3, DDAH1, NCAPD2, DSG2, DNAJC1, TRAPPC13, PDS5A, RBFOX2, NUMA1, DNAAF9, EEF1B2, SPOP, FNBP4, ARPC4-TTLL3, LIN9, SPATS2L, MROH1, ZNRF1, N4BP2L2, LGALS3, KCNJ3, TMEM245, BIRC6, AKAP9, GATA3,
TCF7L2, TSPAN13, RPL23A, WIPF1, GRB2, WWP1, NRG3, MAGED2, TCF25, AOPEP, LIN52, FBXO9, LMBR1, NPDC1, TP53BP1, DCLRE1C, GOLGA2, SH3BP5, NOP58, IGFBP2, RPRD2, RPS6KB1, TPD52L1, COX6A1, POLDIP3,
MYH9, PLOD2, TYK2, SCAF11, HID1, YWHAE, BIN3, BSG, BRD10, RALGPS1, PTPRJ, AKAP8L, TOMM70, EIF2AK1, MICAL3, TRIM24, SH3RF1, NECAB1, BCAS2, SLC44A2, UBE2K, TMEM65, NCOR1, CST3, GOLGA1,
RAD21, BRAF, SYNGR2, MECP2, VTI1A, COX15, LLGL2, NDUFA10, PAFAH1B1, SURF1, GPRC5A, ADCY1, ATAD2, ATP6V0E1, NIN, WWOX, LARGE1, PICALM, GALNT11, GULP1, KDM2B, MAPKAP1, NCAM2, ZFHX3, TSTD1,
TOM1L2, DDX46, UGDH, RPS29, EPC2, RPS15, LDLRAD3, PPDPF, RAD51B, PAIP2, GK5, RDH11, PIEZO1, BMPR2, NCOA3, MYO5C, ATXN7L1, TTC19, NUP205, ANLN, NEK7, PXDN, SIAH2, MYCBP2, EVL,
CAPZB, PSD3, HIVEP3, PRSS8, COX8A, TXNDC11, LMX1B, CD164, NRCAM, DCAF5, SMURF2, ARID5B, PPP6R3, PPM1H, CDC42EP4, ANXA2, TMEM64, HS3ST3A1, RAB5A, KANSL1, ADGRV1, MACROD2, SNX29, DNM2, GNAI3,
PCM1, DEPDC5, ALKBH5, NCOA2, DOCK6, ADGRG6, PKN2, GPC6, EPHA7, PPP4R3A, SMARCAD1, YWHAZ, ACTN4, CLASP1, PBX3, ZNF804B, FANCA, STAG2, SYAP1, RAB10, PPM1D, REPS1, RGS12, GPR107
